# TEL2 siRNA GSE31912 mcf7:134

Organism: Homo sapiens
Source: Enrichr library MCF7 Perturbations from GEO
Set type: genes differentially expressed in MCF7 cells after a perturbation
Resource: http://www.ncbi.nlm.nih.gov/geo/

Up-regulated or higher (334):
STING1, SMIM5, IRF1, TRIM38, ZNF418, SECTM1, ZNF385C, RBM43, CHAMP1, HCP5, JAG2, LOXL1-AS1, COXFA4L3, PSMB10, TAPBPL, MT1H, IRF9, OASL, FBXO6, TMEM86B, PCDHB12, SHFL, OGFR, UCA1, TACR3,
IFNL1, CCR3, IFI27, ADPRS, SLC25A28, HLA-F, DUSP5, LOC100507425, OR14J1, CEP72, SYNGR3, PSMB8, PLAT, ZNF738, MELK, PARP10, IFI44L, MT2A, MASTL, DNAJA1, SLC4A3, FOXD1, APOL3, DDX60, PMAIP1,
TNFSF10, BTN3A2, MGC16384, GRINA, MT1HL1, TRIM14, MAPK7, OAS2, TDRD7, IFIT1, LOC286083, HYAL3, CARD6, IFIT2, LIPA, S100P, PSME2, IFITM1, CARINH, CCR1, TRIM21, ZCCHC2, ATOH1, IRF2, CCL5,
APOL1, LOC101928731, LOC729162, DEFB132, C4orf46, TRIM69, FFAR2, LOC100506828, TPSB2, CXCL11, MX2, GBP3, PARP12, MLKL, SOD3, BATF2, ZNF296, LGALS3BP, NAALADL1, TRIM25, IFIH1, SHISA2, MYLIP, C3orf52, PNPT1,
SP110, RNF213, DLGAP4-AS1, CASKIN2, LOC101929464, MYD88, ELF4, OAS3, TRIM6-TRIM34, CMPK2, SLC4A11, NMI, TRIM16, ADM, TENT4A, TRIOBP, SNHG12, EIF2AK2, SP100, ELOVL7, ZNF256, PHF11, OR8B8, REG1CP, ARNT2,
ZC3HAV1, MSL2, LOC101929153, LSR, PSMD6-AS2, GTPBP2, ASCL3, RHCG, KIR2DS2, OPTN, PKD2, MYPOP, TYMSOS, ZFYVE26, FAS, LINC00685, LOC100506014, FLJ16124, NFE2L3, MS4A5, LOC100506858, INMT, HERC5, ZNFX1, IFNB1,
CDK18, RRAS, ISG20, TCF19, GEMIN5, ISG15, DKFZP434J0226, HLA-A, HLA-B, CEACAM6, IFI44, CMTR1, NEURL1B, FAM107A, IFI35, RPP25, CXCL10, KLF6, IGFBP3, IFITM3, SNAP91, ARHGAP19, LOC101927884, NAMPT, CASP7,
ARHGEF6, LIF, NLRC5, LOC100287627, LAP3, CYP4F11, LOC100505937, RBCK1, SHISA5, TAP1, MVP, BAZ1A, DDX60L, LOC100505497, RNF19B, PRAMEF1, LRRC4C, HDX, LY6G6F, TRANK1, HSH2D, SAMHD1, IFITM2, RGS2, ADAR,
AQP1, TCIM, FOXJ1, SLC12A7, TRIM5, LOC100288985, LRP8, LOC100131993, C20orf96, PLSCR1, RCN1, LOC439938, SPTA1, IL20, PSMB8-AS1, CASC16, MOB3C, HELZ2, CCDC137, IFIT5, TNFAIP3, OAS1, TSKU, SAMD9L, KLF4,
BST2, ANKRD20A9P, PSMB9, NUAK2, KRTAP4-9, RNF149, HLA-C, UBE2L6, GIMAP2, PARP14, TRIM56, PTTG2, LOC100506076, CFAP57, RTP4, B2M, N4BP1, NOS3, PCGF5, CXCL16, RAI14, SPRR1B, MDK, STRN4, SAMD9,
FOXJ3, CNEP1R1, FAR2, STAT1, PLEKHA4, HLA-G, ERRFI1, CAPG, INAVA, EMILIN3, TREX1, UBA7, CEACAM1, ZNF484, DCP1A, RFPL2, TAP2, HLA-DPA1, LOC100129089, RPS16P5, ULK1, CDR2L, TRIM47, USP18, LOC100133315,
PKD1P1, SND1-IT1, STARD4, HERC6, LMO2, HLA-J, IRF7, PHF2P1, SPATS2L, POLQ, GMPR, RSAD2, AREG, ESPL1, FRK, TGFBI, BTN1A1, DTX3L, ZNF618, TSPYL3, IFIT3, CPNE2, IL15RA, RAD51AP1, KBTBD11,
TMEM151A, WARS1, PLAAT4, MOV10, IFNL2, RIGI, GBP1, TMEM140, STYXL2, XAF1, HLA-E, LGALS9, CAPN2, ATP8B1, KLHDC7B, TRIM22, CLDN23, MX1, OR2H4P, VMP1, WHAMM, THEMIS2, LOC440983, KBTBD8, ORC1,
OR51B2, IFNL3, LAMP3, PATL1, LINC00654, PARP9, CCDC142, CCL22, TRIM26

Down-regulated or lower (266):
PCYOX1, LOC100508342, LOC100131180, LOC100129463, ITM2A, STT3A, FBXO16, NBEA, MPND, PROS1, SLC16A14, LOC729887, SLX4IP, LOC100131607, H4C8, ANXA6, UFSP2, ATP6AP1, CLIC3, ELAPOR2, RASSF8, GATD3, ZBTB6, OSTC, UBE2M,
AIDA, C19orf73, SCARNA17, MNS1, GJA1, EPHX4, LOC101927901, GLUD1, SLC24A3, MT-ND6, RPL23, RGS22, POC1B, A1BG, LOC100505730, DHPS, LOC100507025, ADAM10, PRDX5, DZIP3, LOC100287590, SOCS5, PXN-AS1, FBXL9P, TRIM78P,
SPOPL, ARPC4, RRAGB, NIPSNAP3A, LOC643072, LOC729839, PRADC1, LOC100288617, MGMT, LOC439911, SMIM3, LOC101928231, KRT16, MATCAP2, EPHB6, H2AC6, LOC100507547, ADAM2, SOCS2, LOC100506816, DEFB103B, LOC100510175, CD302, SPIN4, ABRAXAS1,
LOC100506922, RLN2, IMMP1L, SNHG19, ACO1, LOC100506730, CFAP206, TEN1, MCUR1, CALR3, HINT3, MRPS27, SDHAF4, METTL9, NFE2L2, ERP27, ITGAE, FAM95A, RTL8C, TMEM31, SNHG29, BLTP2, UHMK1, ENPP4, TARP,
LIMA1, CRISP3, TRUB2, ERBB2, CCSER1, SEC14L5, SRSF6, ALDH6A1, LYRM1, MAFIP, PUDP, SLC16A7, CCDC186, KIF12, LMNTD2, LOC400684, TRAPPC5, NDP, LOC102723831, ADIPOR1, NBDY, GSTZ1, CST9L, PSENEN, NSMCE1,
LOC100287628, ARL1, KLHL28, LOC100507448, RPL7AP9, DANCR, ISL2, DCLK1, FRAT1, EEF2, CRNDE, LOC100505759, TM7SF2, RPL39L, EMP3, SLITRK4, SLC39A7, FUT8, FBP1, LOC79160, TMEM45A, TMEM255B, LOC100507077, SLC13A4, SLC35E2A,
ALDH5A1, SUMF2, LRRC20, LOC100287081, LOC728903, CEBPE, SCUBE2, AHCY, TMEM117, EIF4EBP1, LINC01186, FLJ36848, FANK1, TMEM120A, TPD52L1, SNF8, LOC100506676, MAGED1, H3C6, FAHD1, ATP6V0D1, CCT6B, ZNF652, ATRX, TFPI,
KHDC1, ARHGAP5-AS1, ELP2, SLC25A15, SPAST, LOC101926996, FAAH2, ST20-AS1, PCDHB10, LIAS, UPK3A, HSF2BP, MOB1B, MAVS, PFKM, TMEM200B, SSR3, SLC39A10, TMEM183A, H2AC8, RPTOR, MME, ACYP2, FHL1, NRAV,
RAB3A, ODAD1, CEP162, F8, MED21, ARHGAP15, DRC10, KRT10-AS1, LOC254896, TOLLIP-DT, ATP6V1C1, CAB39L, CES1P1, RB1CC1, DNAJC17, AOX1, FATE1, BIRC7, MIEN1, LOC286437, C1orf53, ZFAND1, PTPMT1, CHRNG, PCSK2,
SH3BGRL2, H4C3, ADD3, GPER1, CHP1, TMEM256, CLIC4, CPE, KCTD21, FAM168A, LOC100506295, PCDHA6, LOC100506357, SNHG9, RUNDC3B, LOC100289098, FAM47E, LRRC23, FGF13, DPY19L3, RPPH1, ASCL1, C2orf76, APH1B, OR7E14P,
LOC100505728, PGM2L1, ERI3, C10orf143, EOMES, NELL2, GATA3-AS1, LOC100510224, GPC6, PLEKHG4B, PARM1, FAM169BP, SACS, ARID3A, PLEKHO1, AK4

Study: GSE31912
